Gene list: BRD-K82384352_-666_HEPG2_6.0_h_10.0_um
Species: Homo sapiens
Database: Harmonizome dataset LINCS L1000 CMAP Signatures of Differentially Expressed Genes for Small Molecules
Set type: small molecule perturbation
Association: gene-small molecule associations by differential expression of gene following small molecule perturbation
Measurement: gene expression by L1000 assay

Increased expression (64):
1060P11.3, ARL4C, BEX3, BEX4, CAST, CD163, CD9, CFB, CHRDL1, CLIC4, CPB1, CXCL13, CXCL14, CYP51A1, DDX17, FBLN1, FDFT1, FSD1, HMGCR, HMGCS1, IDO1, IGKC, IGL, JCHAIN, KRT14,
KRT15, MAFB, MAFF, MAP7, MDK, MSMO1, NPTX2, PDE2A, PDZD2, PERP, PKP1, PRSS16, PTN, RAPGEF5, RIN2, RND3, ROBO1, RTN1, S100A8, S100A9, SC5D, SCGB1D2, SCGB2A1, SCGB2A2, SFN,
SLC2A3, SPRY1, SQLE, SRD5A1, ST6GALNAC5, TBX3, TFAP2A, TMEM158, TMEM41B, TRAF5, TUBA1A, TUSC3, VEGFA, VTCN1

Decreased expression (33):
ADAMTS5, AKR1C3, ALDH1A1, ALDOB, CEMIP, COL3A1, DDX21, DKK1, DMD, EIF5B, EPHA3, ERLIN1, GATM, HOXC6, HS3ST1, IGFBP2, INPP4B, KNG1, ME2, MGP, MSH6, NME4, P4HB, PPP3CA, PSPH,
PXMP2, SLC27A2, STAT1, TENT5A, TFF1, THBS1, TLR4, ZMAT3
